CPC012 HT29 6H-BRD-A20697603-10.0
Homo sapiens, Enrichr library LINCS L1000 Chem Pert

Set type: genes differentially expressed after treatment with a drug or compound
Resource: https://clue.io/

Up-regulated or higher (61):
ABL1 ADH5 AKR1C2 AMZ2 AP2S1 ARHGAP28 ARHGEF6 ARL4C BATF BFSP2 BRD3OS BSPRY BTD C5 C6orf62 CA12 CACYBP CAPRIN1 CASP1 CBFA2T2 CCDC144A CCKAR CCL25 CLPX CNTN1
CORIN CRBN DMWD DNMT3L DSG2 DTL EPN2 EPOR ERG FAM131B FNBP1 FOXC2 FRS3 GDI2 H2AC11 HERC6 HSP90B1 HSPH1 IGHM KLHL21 MELK MTMR7 NALF2 NAXD NOTCH1
NPAS2 NREP PHGDH PLS1 POLD4 PTK2B SH3BP5 SMC1A SSBP2 VWA7 ZNF586

Down-regulated or lower (23):
JADE2, KIF18B, CDK1, ATP2B1, ADRA1A, PSMD10, ZNF783, ARPC2, ZNHIT6, COX7A2, FOXG1, DIPK2B, ACAD8, NOS3, ITM2B, CD80, CALM1, KPNA6, TRIB1, ZNHIT2, FAM50A, PPP1R17, PLCB3
